# oligomycin-442

Organism: Homo sapiens
Source: Harmonizome dataset CMAP Signatures of Differentially Expressed Genes for Small Molecules
Set type: small molecule perturbation
Association: gene-small molecule associations by differential expression of gene following small molecule perturbation
Measurement: gene expression by microarray

Increased expression (98):
GSK3A ADAMTS13 BRCA1 EPX SLC17A7 ZBTB40 RALGAPA1 SRSF1 PKNOX2 TCTN1 GMEB2 GOLGA1 RBM5 CSH2 FOLR1 UCHL1 CA1 RPS11 SLC6A13 DCAF10 FASTKD5 GABRB2 LHX3 NTRK3 HBB
TAF1 KLHL28 NRGN YIPF2 KLHL25 B4GALT1 ZNF287 KIR2DL5A DAB2 SH3GL3 ZNF592 GADD45B CDH15 PLXNB1 YLPM1 FANCF TBC1D16 KLF6 BATF3 INA NPY EPS8L1 POLA1 GREB1 PEX16
MRTFA DSTYK CCDC85C RNF41 RIPK2 ARHGEF2 MBD3 MAGEC2 SYT13 AKAP8L NFKBIL1 BNIP1 LMBR1L OSGEPL1 GPR35 CEP85 RBM41 ASCL1 S100A4 HS3ST2 CACNA1I C1orf50 OR6A2 ASAP1-IT1 IL1RAPL2
CLDN11 LINC00574 TRMT1 EMC1 POLR2L LBP LINC00216 PARVA SLC7A11 MAS1 DYRK3 POT1 CEP72 OVGP1 CEP192 BNC2 IFFO1 FGF4 WTAP H3C8 GRPR NOTCH3 RBL2

Decreased expression (99):
DGCR11, SERPINH1, WDR13, IRS4, C3orf36, TMPRSS5, FGL1, FOXRED2, SMYD5, HYI, MTERF4, NES, GALR3, PODNL1, BCL9, SH2D2A, JAM2, GABRR2, BCCIP, TEDC2, SERPINB8, HIRIP3, TBC1D8B, SCIN, TASL,
CDH22, MT1H, YJU2, OSGIN1, MTMR10, FAM184A, KIR2DL3, HSPA1A, MTARC1, FSHB, ABLIM3, TRAF6, SLN, SERPINF1, GMEB1, TNFRSF14, ATXN2, S1PR4, TMSB4Y, MALL, SLC5A5, NUP42, KLHL3, CENPC, DNTTIP2,
TCHH, FLCN, ATP4B, PLCXD1, TAP1, MAOB, PSMB10, MAP3K1, PLVAP, TMEM140, ASGR2, TMEM74B, GLDC, EGR2, SMO, UCP1, TIMM22, H2AC14, VPS39, KCNF1, KIAA0509, HPGDS, CRMP1, KBTBD4, TMEM127,
MYL1, ANXA6, PLCD1, ZNF74, CRBN, FBRS, EGFL7, SLC25A28, CORT, BHMT, ZNF701, CORO7, POLD4, PPP2R2D, H4C11, FUZ, HTR1E, FGF22, ZNF211, ODF2, SLC10A2, AEN, DCPS, CAMKMT
